Set: CPC014 VCAP 24H-s1169-10.0
Species: Homo sapiens
Database: Enrichr library LINCS L1000 Chem Pert
Set type: genes differentially expressed after treatment with a drug or compound
Resource: https://clue.io/

Up-regulated or higher (99):
- AASS (aminoadipate-semialdehyde synthase)
- ACTL7A (actin like 7A)
- ADA (adenosine deaminase)
- ADAMTS8 (ADAM metallopeptidase with thrombospondin type 1 motif 8)
- ADCYAP1 (adenylate cyclase activating polypeptide 1)
- AKR1C2 (aldo-keto reductase family 1 member C2)
- AKT1 (AKT serine/threonine kinase 1)
- ALDH1A3 (aldehyde dehydrogenase 1 family member A3)
- ALG12 (ALG12 alpha-1,6-mannosyltransferase)
- APEH (acylaminoacyl-peptide hydrolase)
- APIP (APAF1 interacting protein)
- ARHGAP33 (Rho GTPase activating protein 33)
- ARHGEF18 (Rho/Rac guanine nucleotide exchange factor 18)
- ARHGEF3 (Rho guanine nucleotide exchange factor 3)
- ARID5B (AT-rich interaction domain 5B)
- ASCL1 (achaete-scute family bHLH transcription factor 1)
- ASIC2 (acid sensing ion channel subunit 2)
- ATP2A3 (ATPase sarcoplasmic/endoplasmic reticulum Ca2+ transporting 3)
- ATP2B3 (ATPase plasma membrane Ca2+ transporting 3)
- ATP5MJ (ATP synthase membrane subunit j)
- B3GNT3 (UDP-GlcNAc:betaGal beta-1,3-N-acetylglucosaminyltransferase 3)
- BLCAP (BLCAP apoptosis inducing factor)
- BTNL2 (butyrophilin like 2)
- C11orf71 (chromosome 11 open reading frame 71)
- C5 (complement C5)
- CAPN10 (calpain 10)
- CAPRIN1 (cell cycle associated protein 1)
- CASP6 (caspase 6)
- CBLL1 (Cbl proto-oncogene like 1)
- CCDC144A (coiled-coil domain containing 144A)
- CCDC59 (coiled-coil domain containing 59)
- CCR1 (C-C motif chemokine receptor 1)
- CD52 (CD52 molecule)
- CDC14A (cell division cycle 14A)
- CDKN2D (cyclin dependent kinase inhibitor 2D)
- CEP68 (centrosomal protein 68)
- CEP72 (centrosomal protein 72)
- CFH (complement factor H)
- CHD8 (chromodomain helicase DNA binding protein 8)
- CLEC16A (C-type lectin domain containing 16A)
- CLOCK (clock circadian regulator)
- CLU (clusterin)
- COPZ1 (coat protein complex I subunit zeta 1)
- CRYZ (crystallin zeta)
- DIO3 (iodothyronine deiodinase 3)
- DNAJC6 (DnaJ heat shock protein family (Hsp40) member C6)
- DNMT3L (DNA methyltransferase 3 like)
- DPM2 (dolichyl-phosphate mannosyltransferase subunit 2, regulatory)
- DPYSL4 (dihydropyrimidinase like 4)
- DTNA (dystrobrevin alpha)
- ENSA (endosulfine alpha)
- EPS15 (epidermal growth factor receptor pathway substrate 15)
- FGA (fibrinogen alpha chain)
- GGCX (gamma-glutamyl carboxylase)
- HAVCR1 (hepatitis A virus cellular receptor 1)
- HAX1 (HCLS1 associated protein X-1)
- HBB (hemoglobin subunit beta)
- HLF (HLF transcription factor, PAR bZIP family member)
- HNRNPA3 (heterogeneous nuclear ribonucleoprotein A3)
- IL12A (interleukin 12A)
- IL15 (interleukin 15)
- INVS (inversin)
- ISG20L2 (interferon stimulated exonuclease gene 20 like 2)
- ITGB5 (integrin subunit beta 5)
- JPT2 (Jupiter microtubule associated homolog 2)
- JUN (Jun proto-oncogene, AP-1 transcription factor subunit)
- KDM4C (lysine demethylase 4C)
- LAIR1 (leukocyte associated immunoglobulin like receptor 1)
- LMO4 (LIM domain only 4)
- MIA2 (MIA SH3 domain ER export factor 2)
- MNAT1 (MNAT1 component of CDK activating kinase)
- NPAS2 (neuronal PAS domain protein 2)
- NPY (neuropeptide Y)
- OAZ2 (ornithine decarboxylase antizyme 2)
- OGFOD1 (2-oxoglutarate and iron dependent oxygenase domain containing 1)
- PIGF (phosphatidylinositol glycan anchor biosynthesis class F)
- PKP3 (plakophilin 3)
- POLD4 (DNA polymerase delta 4, accessory subunit)
- PPIL2 (peptidylprolyl isomerase like 2)
- PPP1R14B (protein phosphatase 1 regulatory inhibitor subunit 14B)
- PPP2R5B (protein phosphatase 2 regulatory subunit B'beta)
- PRCP (prolylcarboxypeptidase)
- PTGDR (prostaglandin D2 receptor)
- PTK2B (protein tyrosine kinase 2 beta)
- PTPN13 (protein tyrosine phosphatase non-receptor type 13)
- QKI (QKI, KH domain containing RNA binding)
- RAB21 (RAB21, member RAS oncogene family)
- RENBP (renin binding protein)
- RNF34 (ring finger protein 34)
- SFI1 (SFI1 centrin binding protein)
- SKIC2 (SKI2 subunit of superkiller complex)
- SPTAN1 (spectrin alpha, non-erythrocytic 1)
- TCF12 (transcription factor 12)
- TGFB2 (transforming growth factor beta 2)
- TNFRSF11B (TNF receptor superfamily member 11b)
- ULBP1 (UL16 binding protein 1)
- XBP1 (X-box binding protein 1)
- XK (X-linked Kx blood group antigen, Kell and VPS13A binding protein)
- YIPF1 (Yip1 domain family member 1)

Down-regulated or lower (74):
ACSL5 ADAMTS2 ADCY1 ADGRB3 ADSL AKR1C1 AMD1 ANXA11 APOE ASB4 ATRN B4GALT1 BABAM2 BAIAP3 BCAT1 BRCA2 C19orf53 CBLB CD84 CDC25A CDC42 CELF2 CETN3 CNOT4 COPB2
CPNE1 CPNE6 CRYBB1 CUL9 CYP2C9 DFFA DHRS2 DICER1 DKC1 DLEC1 DOT1L DUSP4 DUSP7 EED ESRRA GABRG2 GMDS GP9 HMBS IQSEC3 JMJD6 KARS1 MAPKAPK2 MBNL2 MTFR1
MYL9 NIBAN1 NT5DC2 NUP210 OPLAH PAK4 PAK6 PGRMC1 PIK3R3 PTK2 PTPRF QTMAN RAB27A RAI14 RECK RFX5 SEC61A2 SMNDC1 SNCA SNTB2 TEDC2 TGFBR2 TIMM17B ZNF862
